Organism: Homo sapiens
Source: Enrichr library LINCS L1000 Chem Pert
Set type: genes differentially expressed after treatment with a drug or compound
Resource: https://clue.io/

Up-regulated or higher (70):
- ECEL1 (endothelin converting enzyme like 1)
- NR3C2 (nuclear receptor subfamily 3 group C member 2)
- DRP2 (dystrophin related protein 2)
- CADM4 (cell adhesion molecule 4)
- LMAN1 (lectin, mannose binding 1)
- EFR3B (EFR3 homolog B)
- TOX4 (TOX high mobility group box family member 4)
- CACTIN (cactin, spliceosome C complex subunit)
- ZNF91 (zinc finger protein 91)
- JUN (Jun proto-oncogene, AP-1 transcription factor subunit)
- PRAMEF11 (PRAME family member 11)
- RNH1 (ribonuclease/angiogenin inhibitor 1)
- C2orf68 (chromosome 2 open reading frame 68)
- CROCCP3 (CROCC pseudogene 3)
- EI24 (EI24 autophagy associated transmembrane protein)
- ATXN2L (ataxin 2 like)
- NR3C1 (nuclear receptor subfamily 3 group C member 1)
- RPA1 (replication protein A1)
- IGF2R (insulin like growth factor 2 receptor)
- IFNW1 (interferon omega 1)
- ALMS1 (ALMS1 centrosome and basal body associated protein)
- NCK2 (NCK adaptor protein 2)
- AAK1 (AP2 associated kinase 1)
- CD82 (CD82 molecule)
- CLTA (clathrin light chain A)
- IER3IP1 (immediate early response 3 interacting protein 1)
- HIF1A (hypoxia inducible factor 1 subunit alpha)
- AURKA (aurora kinase A)
- CIB2 (calcium and integrin binding family member 2)
- H2BC5 (H2B clustered histone 5)
- CDK10 (cyclin dependent kinase 10)
- KDELR2 (KDEL endoplasmic reticulum protein retention receptor 2)
- SHTN1 (shootin 1)
- CLPP (caseinolytic mitochondrial matrix peptidase proteolytic subunit)
- TCF12 (transcription factor 12)
- NR0B1 (nuclear receptor subfamily 0 group B member 1)
- ODR4 (odr-4 GPCR localization factor homolog)
- ASAP3 (ArfGAP with SH3 domain, ankyrin repeat and PH domain 3)
- ASPH (aspartate beta-hydroxylase)
- ZNF10 (zinc finger protein 10)
- PCLAF (PCNA clamp associated factor)
- WSB2 (WD repeat and SOCS box containing 2)
- CCL17 (C-C motif chemokine ligand 17)
- EXT1 (exostosin glycosyltransferase 1)
- AMDHD2 (amidohydrolase domain containing 2)
- TIPARP (TCDD inducible poly(ADP-ribose) polymerase)
- CLCN4 (Cl-/H+ antiporter 4)
- ENDOU (endonuclease, poly(U) specific)
- ELK3 (ETS transcription factor ELK3)
- DNTTIP2 (deoxynucleotidyltransferase terminal interacting protein 2)
- GYG2 (glycogenin 2)
- CHL1 (cell adhesion molecule L1 like)
- IFNA10 (interferon alpha 10)
- CAPG (capping actin protein, gelsolin like)
- UTP14A (UTP14A small subunit processome component)
- NPEPL1 (aminopeptidase like 1)
- AGER (advanced glycosylation end-product specific receptor)
- ZNF862 (zinc finger protein 862)
- RPL4 (ribosomal protein L4)
- EPS8L2 (EPS8 signaling adaptor L2)
- REEP4 (receptor accessory protein 4)
- WNT7A (Wnt family member 7A)
- RREB1 (ras responsive element binding protein 1)
- CCNH (cyclin H)
- CR2 (complement C3d receptor 2)
- DOCK2 (dedicator of cytokinesis 2)
- C2orf72 (chromosome 2 open reading frame 72)
- NR0B2 (nuclear receptor subfamily 0 group B member 2)
- FYN (FYN proto-oncogene, Src family tyrosine kinase)
- PROM1 (prominin 1)

Down-regulated or lower (74):
- CROCC (ciliary rootlet coiled-coil, rootletin)
- CCKBR (cholecystokinin B receptor)
- CLEC16A (C-type lectin domain containing 16A)
- SYNE2 (spectrin repeat containing nuclear envelope protein 2)
- GRAMD1C (GRAM domain containing 1C)
- ALG6 (ALG6 alpha-1,3-glucosyltransferase)
- HAND2 (heart and neural crest derivatives expressed 2)
- GOSR1 (golgi SNAP receptor complex member 1)
- AURKA (aurora kinase A)
- EIF1AX (eukaryotic translation initiation factor 1A X-linked)
- CRB1 (crumbs cell polarity complex component 1)
- CYLD (CYLD lysine 63 deubiquitinase)
- CEP170 (centrosomal protein 170)
- PHKB (phosphorylase kinase regulatory subunit beta)
- GNAS (GNAS complex locus)
- MIF (macrophage migration inhibitory factor)
- ATXN7L1 (ataxin 7 like 1)
- RFC2 (replication factor C subunit 2)
- GGTLC2 (gamma-glutamyltransferase light chain 2)
- COPS7A (COP9 signalosome subunit 7A)
- SLC29A1 (solute carrier family 29 member 1 (Augustine blood group))
- SPAG7 (sperm associated antigen 7)
- STAT5B (signal transducer and activator of transcription 5B)
- SQOR (sulfide quinone oxidoreductase)
- CREBL2 (cAMP responsive element binding protein like 2)
- EED (embryonic ectoderm development)
- FLOT1 (flotillin 1)
- NMT1 (N-myristoyltransferase 1)
- SLC38A6 (solute carrier family 38 member 6)
- LIPA (lipase A, lysosomal acid type)
- CPNE6 (copine 6)
- IFT74 (intraflagellar transport 74)
- CCHCR1 (coiled-coil alpha-helical rod protein 1)
- CALML4 (calmodulin like 4)
- RELB (RELB proto-oncogene, NF-kB subunit)
- APBA1 (amyloid beta precursor protein binding family A member 1)
- KHDC4 (KH domain containing 4, pre-mRNA splicing factor)
- JMJD7 (jumonji domain containing 7)
- SRGN (serglycin)
- NPR2 (natriuretic peptide receptor 2)
- TAX1BP1 (Tax1 binding protein 1)
- HSPA1A (heat shock protein family A (Hsp70) member 1A)
- SOD2 (superoxide dismutase 2)
- MAP2K5 (mitogen-activated protein kinase kinase 5)
- PLSCR4 (phospholipid scramblase 4)
- PPP1R14B (protein phosphatase 1 regulatory inhibitor subunit 14B)
- PFKL (phosphofructokinase, liver type)
- ACTN2 (actinin alpha 2)
- CHIC2 (cysteine rich hydrophobic domain 2)
- CAT (catalase)
- HEG1 (heart development protein with EGF like domains 1)
- CBR3 (carbonyl reductase 3)
- ANKRD10 (ankyrin repeat domain 10)
- ARG2 (arginase 2)
- KLHL21 (kelch like family member 21)
- NNT (nicotinamide nucleotide transhydrogenase)
- GABRB2 (gamma-aminobutyric acid type A receptor subunit beta2)
- ABLIM1 (actin binding LIM protein 1)
- ARID4B (AT-rich interaction domain 4B)
- COL9A2 (collagen type IX alpha 2 chain)
- GALNS (galactosamine (N-acetyl)-6-sulfatase)
- PLSCR2 (phospholipid scramblase 2)
- CIAO3 (cytosolic iron-sulfur assembly component 3)
- ACAP1 (ArfGAP with coiled-coil, ankyrin repeat and PH domains 1)
- PLSCR3 (phospholipid scramblase 3)
- ARPC2 (actin related protein 2/3 complex subunit 2)
- MNAT1 (MNAT1 component of CDK activating kinase)
- RPIA (ribose 5-phosphate isomerase A)
- C3 (complement C3)
- RNMT (RNA guanine-7 methyltransferase)
- MOK (MOK protein kinase)
- SLC30A10 (solute carrier family 30 member 10)
- SPPL2B (signal peptide peptidase like 2B)
- SQLE (squalene epoxidase)

Gene list: CPC013 HCC515 6H-BRD-K11795542-10.0
